# SDF4

Organism: Homo sapiens
Source: CM4AI KOLF21J CRISPRi Gene Perturbation Atlas, Harmonizome

Up-regulated genes (221):
PPME1, RBM11, RGN, LGI1, CMTM5, BIRC3, MUC17, GPHN, RABAC1, MYOM3, SERPINB3, HHATL, PABPC1L2A, EBLN1, TPSB2, ASB17, ZNF648, CEACAM16, SPDEF, MSMP, CFD, TMSB15A, MLC1, NPPB, LTB4R2,
C2CD3, NR2F1, PCDHB8, GOLGA7B, TMEM225B, SPANXD, BARX1, TNS1, NCOA5, SMG9, MBLAC1, PROP1, OR2V1, LRRC24, PSKH2, CD300LB, DYDC1, ZNF205, TRIM28, CCDC42, ERFL, ANXA1, HLX, MYBPHL, CHIA,
WNT10B, ZNF593OS, PRR4, RGS4, CLCN7, SELP, RGPD4, SH2D3C, NDP, MMEL1, KCTD1, CD226, TMEM100, PDE6A, MINAR1, PTPRH, CCDC9B, ANXA10, ELOVL3, COLEC10, APOH, SPTLC2, MYOC, ACSM4, TRIM73,
MBD3L3, PRSS55, DDX56, SH2D6, CYP4F12, B4GALNT1, MTMR9, ATP13A5, OR52N1, PITX3, NUDT7, UBE2U, FAM81B, KCNT1, CPB1, PTGER2, CIMIP2B, CCDC83, GARIN6, GLRX5, GSK3B, OGFOD2, BTNL3, GPR52, SLC6A8,
FRG2C, CAPN9, IGF2, NLRP14, LBH, INPP1, HMX1, DRD2, ARMS2, NFKBIE, TMPRSS12, THEM5, CYSLTR1, PLEKHG7, ANGPTL7, SERPINC1, NINJ1, C2orf68, HMGB4, TOLLIP, PIM3, PSG3, DNAJC22, PON1, KY,
ABCC12, DRP2, CD300E, SLC46A3, CXCL1, NFKBIB, ACSM1, SMIM43, TXLNB, EGFLAM, ZNF662, CD40, TULP3, ITIH4, C2CD4A, TAF1D, MYL3, WBP1, RBSN, UCP1, CRYGB, PRR12, ITK, ZFP28, NPIPA9,
TNS4, SHISA8, OSBPL11, FLNC, PLA2G2C, PDE6H, CASQ2, MTNR1B, ACKR1, CLEC14A, ZCWPW2, LCNL1, SLC36A3, B3GNT6, DHRS7, SIM2, PPP2R2B, PCDHA2, KCNJ16, OR51M1, NUTM2G, PRSS2, C8B, OCM2, EOMES,
TRIML1, MED13, PRR23A, LDAF1, SIRPB2, OR1L6, AQP1, HUS1B, TMC2, PPP1R10, NAB2, ATP1A4, CORO6, ARHGAP6, SAMD12, OOSP1, KRTAP3-1, CLCA1, AGBL4, CYLC2, B3GNT8, SLITRK1, SLC17A8, LCP2, GJA10,
OR2B6, INSRR, MRGBP, COPA, SPINK14, ORC3, CDCP2, SLC51B, MYL7, JAZF1, LITAF, NHERF4, GATA2, ADAMTS7, LPIN1, JOSD2, SERPINA6, IL17B, TIPE2, TEN1, RAD9B
